Organism: Homo sapiens
Source: Harmonizome dataset LINCS L1000 CMAP Chemical Perturbation Consensus Signatures
Set type: small molecule perturbation
Association: gene-small molecule associations by differential expression of gene following small molecule perturbation
Measurement: gene expression by L1000 assay

Increased expression (212):
FGFR1, SHANK2, OXSR1, SPRY1, PCBD1, TIMP1, SYT17, GAA, OXCT1, DUSP4, OSBPL3, ATMIN, ETV5, TYMS, BICD1, STAU2, SLC67A1, APPL1, TANC2, WEE1, SRPX, LEPR, CCDC22, AREL1, ANO1,
PAM, NNMT, SSPN, PHYH, SEC24C, LUM, ABHD2, DUSP6, LTBP2, TRAF5, HOMER1, TSPAN5, KIAA0040, ENC1, ASCL1, LEPROTL1, PPP1CB, TWF2, NEK1, UCP2, GEMIN8, LHPP, DECR1, ENTPD3, NPAS3,
NCOA1, ARHGAP5, GSDME, CH25H, TRIM9, SLC4A7, OPA1, ERO1A, ETV1, ARSJ, RALGDS, LIMA1, TMEM97, SLC10A3, WSB2, HADHB, PTHLH, NME7, S100A13, QPRT, FAHD2A, SERPINB1, RAB33A, RO60, ADAM12,
NISCH, COX7A1, HPSE2, FANCA, NCALD, CD63, MTUS1, RUFY3, TENM4, GNA15, LRCH3, CP, STX6, GTF2E2, CPNE3, SOCS3, FGF9, NIPSNAP3B, ETFB, PPP1R9A, APEX2, LOXL1, HNRNPA3, TOX, MBD1,
PLP2, APOO, WDFY3, RHOQ, HS2ST1, PSMB1, WDR13, LIMS1, COL6A1, CLU, ANK2, AQP5, PROS1, PSG1, KCNN4, LMNA, DRAM1, SACS, SCRN3, JADE1, TMEM50A, CHPT1, FAM184A, ISLR, BHLHE40,
SUPT7L, KLHDC2, SCCPDH, TBX2, RAP1GAP, DST, NTRK2, CRTAP, HOXB6, AVL9, KRT23, ATP9A, DNASE1L1, MAP3K6, CD248, GRAMD4, AIM2, SMARCA1, HPS6, RHOBTB3, STEAP3, HES1, AHR, GSTK1, ACSL5,
GALNT7, HDAC6, CD72, DDR2, ZC2HC1A, RECK, PDZRN3, SLC20A1, PHC2, HSBP1, BDH2, DCN, ANXA11, PGRMC1, PDHA1, CNKSR1, NFASC, SFRP4, COL1A1, C2, HIVEP2, IER3, APPBP2, TRDMT1, KRT17,
SMURF1, LRP4, DCUN1D1, CSN3, METTL18, PDGFRL, GAREM1, TRIB1, POGK, RNASE1, ZEB1, C1S, PDCD6, CD226, CCL13, CRP, KIAA0319, NIPSNAP2, CLIC2, PDCD2, OSBPL1A, ZSCAN18, ELMO3, TCEA2, NPAS2,
FZD3, AFTPH, SULT1C2, KRT14, FZD10, AGTR1, RASA2, FOSB, BAZ2B, NAV2, FGL1, RGS17

Decreased expression (260):
SAMHD1, NECAB2, AJAP1, AIRE, DOLPP1, GGTLC2, GDF2, RIGI, RXRA, ALPG, EPHX3, P3H2, ADPGK, SPOP, GRM2, TRHR, GJD2, TRIM46, SULT4A1, MIIP, LRIG2, HDAC3, CD1D, CPAP, PILRA,
LILRA3, SLC3A2, FOXE3, ZBTB7C, HOXA3, BRD7P3, NDC1, GNMT, GALR3, NEK3, LST1, NDST4, PRKRIP1, RAD52, THBS4, CCT2, EPS15L1, XRCC6, BORA, GTF2A1, ADAMTS13, CYP46A1, PRDM14, GRK1, PRDM11,
HLA-E, CHST8, KCNA2, KRT76, FCER1G, IL10RA, RUSC2, MORF4L1, ZNF34, HDAC2, IFIT2, OSGIN1, ARVCF, ABHD8, ZNF250, LHX3, XRCC3, SH3GL3, FLT3, GREB1L, THAP3, SNU13, TJAP1, CASP1, FGFR3,
SERPINB2, SRY, MAP3K10, CLTCL1, FOXN1, MMP17, HMGB1, EPB41L4A, ADGRE1, RAB11FIP5, SAE1, TYROBP, VWA7, TRAF3IP3, MED9, SSBP3, HP1BP3, ARHGEF16, FAM153A, HJURP, CRYBB2, FUT3, CACNA2D3, LIMS2, TIMM22,
BIN2, PSME2, UPF2, ITCH, PPP2R5D, ZBTB25, MARS1, VENTX, BOK, AQP2, SLC22A11, RABEPK, KCNJ4, LOXL3, LILRB1, SERTAD3, FRS3, SLC30A3, MAST1, GTF3C4, MRPL49, ANKRD49, SFI1, CSDC2, PRKCB,
KIF18A, CD300A, SUSD5, BCL11B, GATA6, MEPE, PTPRB, CTSS, CNTRL, MNDA, UTP6, APOL5, CDC6, FCN1, SLC47A1, NELL2, PGM5, MBD3, NCAPD2, CHD1L, RGSL1, EPB41, POU2F2, AIF1, TRIM25,
ADNP2, HK3, PKMYT1, DRD5, USP15, NFRKB, PARP6, CCDC33, USP3, SMG7, AMBN, PPCDC, ACTN2, DGCR5, TRMT61A, NUP214, PIAS1, HYDIN, SNX29, PNOC, MKI67, NEMP1, TGFB2, DNAH9, FKBP11,
TBCE, GLOD4, TACR2, RAB30, EGOT, ACTL8, MAFG, RAD51, TMX2, PCNT, TESK2, SIGLEC5, SRSF3, CD200, TRIM17, BTF3P11, PARK7, ATXN10, HLA-G, FIRRM, BLM, SSX3, P2RX2, DNAJA4, SLCO3A1,
CEP55, KCNS1, NYX, CD8A, SMU1, KCMF1, FANCC, ACTR5, RSPH6A, SV2B, YAP1, CASP5, LSR, KIAA0513, RAP1B, TKTL1, FEZ1, KLF15, STRN, YTHDC1, ZNF215, CHRM5, MCM10, WHR1, EXO1,
ZNF16, VRK3, AMBRA1, LYZ, PEX2, UMOD, LRIT1, IGSF1, LGALS2, PARM1, PPP1R2C, HEYL, ANGPT1, SLC12A1, ADM2, SYN3, VRTN, SLC6A13, CD177, ACBD4, RPRM, HOXD10, FOXJ2, TCEAL2, TGFBI,
HSD3B2, RCAN3, PRKACA, PIK3CD, ZNF8, DECR2, DLEC1, FGR, HCK, UNC119B

Gene set: bromopride
